Organism: Homo sapiens
Source: Enrichr library LINCS L1000 Chem Pert
Set type: genes differentially expressed after treatment with a drug or compound
Resource: https://clue.io/

Up-regulated or higher (109):
- ZNF586 (zinc finger protein 586)
- CCHCR1 (coiled-coil alpha-helical rod protein 1)
- CASP6 (caspase 6)
- BHLHE40 (basic helix-loop-helix family member e40)
- ARHGAP32 (Rho GTPase activating protein 32)
- CREB3L1 (cAMP responsive element binding protein 3 like 1)
- ABCA5 (ATP binding cassette subfamily A member 5)
- ERLIN1 (ER lipid raft associated 1)
- DPM2 (dolichyl-phosphate mannosyltransferase subunit 2, regulatory)
- TFDP1 (transcription factor Dp-1)
- ZKSCAN5 (zinc finger with KRAB and SCAN domains 5)
- HNRNPAB (heterogeneous nuclear ribonucleoprotein A/B)
- KLF3-AS1 (KLF3 antisense RNA 1)
- CYLD (CYLD lysine 63 deubiquitinase)
- SH3BP5 (SH3 domain binding protein 5)
- HLF (HLF transcription factor, PAR bZIP family member)
- ADH5 (alcohol dehydrogenase 5 (class III), chi polypeptide)
- BAP1 (BRCA1 associated deubiquitinase 1)
- NPAS1 (neuronal PAS domain protein 1)
- ABCA1 (ATP binding cassette subfamily A member 1)
- CUL9 (cullin 9)
- CDC14B (cell division cycle 14B)
- HEBP1 (heme binding protein 1)
- ACSL5 (acyl-CoA synthetase long chain family member 5)
- TRIM13 (tripartite motif containing 13)
- ABAT (4-aminobutyrate aminotransferase)
- CAPN10 (calpain 10)
- ITGB5 (integrin subunit beta 5)
- PSMD9 (proteasome 26S subunit, non-ATPase 9)
- EDEM3 (ER degradation enhancing alpha-mannosidase like protein 3)
- ANKRD12 (ankyrin repeat domain 12)
- AURKA (aurora kinase A)
- ANKRA2 (ankyrin repeat family A member 2)
- DICER1 (dicer 1, ribonuclease III)
- C5 (complement C5)
- DKK3 (dickkopf Wnt signaling pathway inhibitor 3)
- AKR1B1 (aldo-keto reductase family 1 member B)
- CCL18 (C-C motif chemokine ligand 18)
- CD81 (CD81 molecule)
- CRYGC (crystallin gamma C)
- HERC6 (HECT and RLD domain containing E3 ubiquitin protein ligase family member 6)
- TMEM258 (transmembrane protein 258)
- BAX (BCL2 associated X, apoptosis regulator)
- TIPARP (TCDD inducible poly(ADP-ribose) polymerase)
- C1QA (complement C1q A chain)
- ANXA2P2 (annexin A2 pseudogene 2)
- ARID1A (AT-rich interaction domain 1A)
- KIF5C (kinesin family member 5C)
- ARHGAP25 (Rho GTPase activating protein 25)
- UBQLN2 (ubiquilin 2)
- CD84 (CD84 molecule)
- ADAP1 (ArfGAP with dual PH domains 1)
- KLHL21 (kelch like family member 21)
- CFAP68 (cilia and flagella associated protein 68)
- ANXA2P1 (annexin A2 pseudogene 1)
- CDHR1 (cadherin related family member 1)
- CHI3L1 (chitinase 3 like 1)
- TMX1 (thioredoxin related transmembrane protein 1)
- ITCH (itchy E3 ubiquitin protein ligase)
- PHGDH (phosphoglycerate dehydrogenase)
- ITGB3 (integrin subunit beta 3)
- INSL6 (insulin like 6)
- AKIRIN2-AS1
- ACTL8 (actin like 8)
- SYNGR3 (synaptogyrin 3)
- MVB12B (multivesicular body subunit 12B)
- LYRM1 (LYR motif containing 1)
- PRCP (prolylcarboxypeptidase)
- CALM3 (calmodulin 3)
- RFX1 (regulatory factor X1)
- EXOSC4 (exosome component 4)
- DLG3 (discs large MAGUK scaffold protein 3)
- ITM2B (integral membrane protein 2B)
- CDH4 (cadherin 4)
- FAM120A (family with sequence similarity 120 member A)
- ACAN (aggrecan)
- UBE2C (ubiquitin conjugating enzyme E2 C)
- ACVR1 (activin A receptor type 1)
- ATG9A (autophagy related 9A)
- CDC45 (cell division cycle 45)
- HTR5A (5-hydroxytryptamine receptor 5A)
- LOXL1 (lysyl oxidase like 1)
- CCND1 (cyclin D1)
- EHMT1 (euchromatic histone lysine methyltransferase 1)
- INTS3 (integrator complex subunit 3)
- ARHGAP35 (Rho GTPase activating protein 35)
- RFC2 (replication factor C subunit 2)
- AKAP8L (A-kinase anchoring protein 8 like)
- FGF5 (fibroblast growth factor 5)
- PTK2B (protein tyrosine kinase 2 beta)
- HSP90B1 (heat shock protein 90 beta family member 1)
- ACSBG1 (acyl-CoA synthetase bubblegum family member 1)
- BUB1 (BUB1 mitotic checkpoint serine/threonine kinase)
- DNAI2 (dynein axonemal intermediate chain 2)
- EP300 (EP300 lysine acetyltransferase)
- HLTF (helicase like transcription factor)
- EN1 (engrailed homeobox 1)
- APEH (acylaminoacyl-peptide hydrolase)
- C11orf71 (chromosome 11 open reading frame 71)
- PWP1 (PWP1 homolog, endonuclein)
- CCDC59 (coiled-coil domain containing 59)
- CDC40 (cell division cycle 40)
- CARMIL1 (capping protein regulator and myosin 1 linker 1)
- PRELP (proline and arginine rich end leucine rich repeat protein)
- SLC37A4 (solute carrier family 37 member 4)
- CLN3 (CLN3 lysosomal/endosomal transmembrane protein, battenin)
- CAPZA2 (capping actin protein of muscle Z-line subunit alpha 2)
- FN1 (fibronectin 1)
- AP1M2 (adaptor related protein complex 1 subunit mu 2)

Down-regulated or lower (56):
ACOX1, ACTL7A, ADAMTS7, ADCY9, ADSL, AGGF1, ALDH9A1, ALDOA, ALOX5AP, AP3S2, AREG, ARHGAP35, ARHGDIA, ARL6IP4, ASMT, ASPH, ATP9A, BABAM2, BMP15, BMP7, CALU, CD209, CD27, CLCNKB, CLEC1B,
COPB2, CYLC1, DSP, EHD1, ELAVL1, ELK4, EPRS1, EYA2, FKBP14, FLJ42627, FOXG1, GJB5, IFT122, IGFBP1, KCNN4, LIMCH1, LRFN4, MRPL15, NOL3, NPM1, NRG1, NUBP2, OR1D2, PIK3R3, PLSCR1,
PPP2R5D, PTPRO, RAP1GAP, RASGRF1, RPL10L, WWC2

Gene list: CPC006 SNUC4 6H-pifithrin- ?-10.0
